Organism: Rattus norvegicus
Source: Enrichr library TG GATES 2020
Set type: genes differentially expressed in rat or human cells and tissues after a compound
Resource: https://toxico.nibiohn.go.jp/english/

Genes (2291):
A3galt2, Aadac, Aamdc, Aatf, Abat, Abca8, Abcb11, Abcb1a, Abcc3, Abcc6, Abcc8, Abcd1, Abcg1, Abcg2, Abcg5, Abcg8, Abhd1, Abhd14a, Abhd14b, Abhd3, Abhd4, Abhd6, Abi3bp, Ablim1, Ablim3,
Acadm, Acat1, Acat2, Acbd3, Acbd6, Ackr3, Ackr4, Ackr5, Acly, Acot13, Acot9, Acox2, Acsl1, Acss2, Actc1, Actn1, Actr2, Actr2-ps1, Acyp1, Adam15, Adam19, Adam6, Adam8, Adamts1, Adamts4,
Adamts7, Adamtsl2, Adamtsl4, Adarb1, Adcy6, Adgrf5, Adgrg2, Adgrl1, Adgrl4, Adgrv1, Adhfe1, Adi1, Adipor2, Adk, Adm, Adnp, Adpgk, Adprs, Adra1b, Adra2b, Adtrp, Aen, Afm, Afmid, Afp,
Agfg1, Agmat, Agmo, Ago2, Agpat3, Agpat4, Agtpbp1, Agtr1a, Agxt, Ahnak, Aida, Aif1, Aimp1, Aimp2, Ajuba, Ak2, Ak6, Akip1, Akirin1, Akr1b1, Akr1b15, Akr1c1, Akr1c14, Akr1c3, Akr1c3l1,
Akr1c8, Akr1e2, Akr7a3, AKR7A5, Aldh18a1, Aldh1a1, Aldh1a3, Aldh1l1, Aldh1l2, Aldh2, Aldh3a2, Aldh5a1, Aldh9a1, Aldoa, Alg2, Alox5, Alox5ap, Alpl, Alyref, Amigo1, Amn1, Amy1, Anapc16, Anapc2, Angpt2,
Angptl3, Angptl6, Ankrd1, Ankrd37, Ankrd44, Ankrd46, Anks4b, Ano7, Anp32a, Anp32b, Antxr2, Anxa1, Anxa2, Anxa4, Anxa5, Anxa6, Anxa7, Dao, Aoc1, Ap1s2, Ap2m1, Ap3b1, Ap3s1, Apaf1, Apbb1ip, Apela,
Apln, Aplnr, Apmap, Apoa2, Apoa4, Apoc2, Apon, App, Appl1, Aprt, Aqp1, Aqp11, Aqp7, Aqp8, Aqp9, Arb2a, Areg, Arf4, Arfgap1, Arfip1, Arfrp1, Arhgap11a, Arhgap17, Arhgap18, Arhgap24,
Arhgap27, Arhgap9, Arhgdia, Arhgef19, Arhgef28, Arid5b, Arih1, Arl11, Arl6ip1, Arl8a, Armcx3, Arpc1b, Arpc2, Arpc3, Arpc4, Arpc5, Arpin, Arpp19, Arsb, Arsk, Asah1, Asb1, Asf1b, Asl, Asns,
Aspa, Aspdh, Aspm, Ass1, Asxl2, Atad2, Atf3, Atf5, Atg10, Atg101, Atoh8, Atosa, Atp2b2, Atp5if1, Atp6v0a1, Atp6v1c1, Atp6v1d, Atp6v1f, Atp8b1, Atrn, Atrnl1, Atxn10, Atxn1l, Atxn7l3b, Aurka,
Aurkb, Avpr1a, Awat1, B3galnt1, B3glct, B4galt1, B4galt5, B4galt6, Bace1, Baiap2l1, Basp1, Baz1a, Bbc3, Bbox1, Bbs9, Bcar1, BCL2A1A, Bcl2l1, Bcl3, Bcl9, Bdh1, Bet1l, Bex3, Bhlha15, Bicd2,
Bkgd, Blcap, Blm, Bloc1s2, Bmf, Bmp2k, Bmp3, Bmp4, Bnip2, Borcs8, Bphl, Brix1, Btbd10, Btg2, Btg3, Bub1, Bub1b, Bud23, Bud31, C10h5orf15, C11h3orf70, C14h5orf52, C18h18orf32, C18h18orf54, C1h19orf33,
C1qb, C1qc, C2cd2, C2h4orf46, C4bpa, C5ar1, C5h1orf210, C8g, Ca14, Ca2, Ca3, Ca5a, Ca8, Cab39, Cabp1, Cacna1f, Cacul1, Cadm1, Calcrl, Calhm2, Calm1, Calml4, Calu, Camsap1, Camsap2,
Cap1, Capg, Capn2, Capn5, Caprin1, Caprin2, Card19, Cars2, Casp12, Casp3, Casp6, Castor2, Catsperz, Cav2, Cavin2, CBM2, Cc2d1b, Ccdc107, Ccdc120, Ccdc3, Ccdc34, Ccdc68, Ccdc80, Ccdc86, Ccl26,
Ccl3, Ccl5, Ccl7, Ccl9, Ccn2, Ccn3, Ccna2, Ccnb2, Ccnd1, Ccnd2, Ccne2, Ccng1, Ccnt2, Ccnyl1, Ccr1, Ccr3, Cct2, Cct3, Cct4, Cct5, Cct7, Cct8, Cd14, Cd200r1, Cd276,
Cd300a, Cd300c2, Cd38, Cd44, Cd46, Cd53, Cd63, Cd83, Cd9, Cd93, Cd99, Cd99l2, Cdc25a, Cdc42, Cdc42bpa, Cdc42ep2, Cdc42se1, Cdc45, Cdc50b, Cdc73, Cdca2, Cdca3, Cdca5l1, Cdca8, Cdh13,
Cdip1, Cdk12, Cdk14, Cdk17, Cdkn1a, Cdkn2c, Cdkn3, Cdo1, Cdr2, Cdt1, Cdyl, Ceacam1, Cebpd, Cebpz, Cela1, Cemip, Cenpk, Cenpm, Cenpn, Cenpq, Cenpv, Cenpw, Cep120, Cep170b, Cers5,
Ces1d, Ces1e, Cetn2, Cfap20, Cfd, CGCT, Cgn, Cgref1, Ch25h, Chac2, Chaf1a, Chchd10, Chd1, Chdh, Chic1, Ckb, Chpt1, Chsy1, Ciao1, Ciao2b, Cib2, Cidea, Cinp, Cisd2, Cited2,
Ckap4, Cks2, Clcn3, Clcn5, Cldn10, Cldn12, Cldn25, Cldnd1, Clec10a, Clec12a, Clec14a, Clec4a1, Clec4a3, Clec7a, Clec9a, Clic1, Clip2, Clpx, Clu, Clybl, Cmpk2, Cmss1, Cmya5, Cnih4, Cnksr3,
Cnn2, Cnn3, Cnot4, Cnpl, Col12a1, Col13a1, Col14a1, Col1a1, Col3a1, Col4a1, Col4a2, Col5a2, Col6a3, Col8a1, Colec11, Commd3, Comp, Copg1, Cops7a, Coq10a, Coq10b, Coq8a, Coro1a, Cotl1, Cox17,
Coxfa4l3, Cpne2, Cpq, Cpsf6, Cptp, Cr1l, Creb3, Creg1, Crem, Crim1, Crip1, Crlf3, Crot, Crppa, Cry1, Cry2, Cryab, Crybg2, Cryz, Csad, Csf1, Csf1r, Csrp2, Cst3, Cstb,
Cstf3, Ctdsp2, Ctnna1, Ctps1, Ctr9, Ctsd, Ctsl, Cttn, Cttnbp2nl, Cul2, Cxadr, Cxcl1, Cxcl10, Cxcl12, Cxcl13, Cxcl16, Cxcr4, Cxxc1, Cyb561, Cyb5b, Cyb5r3, Cyba, Cybb, Cyfip2, Cygb,
Cyp1a2, Cyp1b1, Cyp20a1, Cyp26a1, Cyp2a2, Cyp2d3, Cyp2d4, Cyp2f4, Cyp2j3, Cyp2t1, Cyp2u1, Cyp39a1, Cyp3a23-3a1, Cyp3a9, Cyp4f17, Cyp4f4, Cyp51, Cyp8b1, Cyria, Cyrib, Cystm1, Cyth2, D2hgdh, Dab1, Dab2ip,
Dbn1, Dbnl, Dcaf11, Dcakd, Dcn, Dctpp1, Dcxr, Ddah1, Ddb1, Ddb2, Ddc, Ddhd1, Ddi2, Ddias, Ddit3, Ddit4, Ddost, Ddx18, Ddx21, Ddx39a, Ddx39b, Ddx50, Decr1, Def8, Dele1,
Dennd2a, Dennd2d, Dennd5a, Depdc1, Dglucy, Dhcr7, Dhrs3, Dhrs4, Dhtkd1, Diaph3, Dimt1, Dio1, Dixdc1, Dkk3, Dlg3, Dlgap5, Dmgdh, Dnaja2, Dnajb1, Dnajb4, Dnajb9, Dnajc12, Dnajc9, Dnase1l3, Dnmt1,
Dok2, Dph3, Dpp4, Dpp7, Dpt, Dpyd, Dpys, Dpysl2, Dram1, Dsc2, Dscc1, Dsg2, Dstl1, Dtl, Dtx4, Dtymk, Duoxa1, Dus1l, Dusp1, Dusp10, Dusp6, Dut, Dync1h1, DYNLT1A, E2f1,
Ebag9, Ebna1bp2, Ech1, Echdc2, Echdc3, Ecm1, Ecscr, Ect2, Edem2, Ednra, Ednrb, Eed, Eef1b2, Eef1d, Eef1e1, Eef1g, Eef2k, Eeig2, Efemp2, Efna5, Egln3, Egr1, Ehd2, Ehd3, Ehd4,
Lbp, Ehhadh, Eif1a, Eif2ak2, Eif2ak3, Eif2b2, Eif2b3, Eif2s1, Eif2s2, Eif3a, Eif3b, Eif3c, Eif3d, Eif3g, Eif3k, Eif3l, Eif3m, Eif4e3, Eif4ebp1, Eif6, Elapor1, ELOBL, Elovl2, Elovl5, Emcn, Emilin2,
Eml4, Emp1, Emp3, Enc1, Enpp2, Epb41l5, Epha2, Epha3, Ephb6, Ephx1, Epm2aip1, Eps15, Ercc6l, Ergic1, Erh, Esam, Esco2, Esm1, Espl1, Esr1, Esrra, Etf1, Etfdh, Ethe1, Etnk2,
Ets2, Evc, Evi2a, Exosc1, Ext1, Extl1, Ezr, F11r, F12, F13a1, Faap20, Fabp1, Fabp12, Fabp2, Fabp4, Fabp5, Fads1, Fads2, Fads3, Fahd1, Fahd2a, Fam117b, Fam13a, Fam149a, Fam216a,
Fam3c, Fam43a, Fam98a, Fancd2, Fars2, Fasn, Fat1, Fblim1, Fbln1, Fbln5, Fbn1, Fbxl5, Fbxo8, Fbxo9, Fbxw8, Fcer1g, Fcgr1a, Fcgr2b, Fcgr3a, Fcna, Fcnb, Fen1, Fermt3, Fga, Fgf21,
Fgfr2, Fggy, Fgl1, Fgl2, Fgr, Fhit, Fhl1, Fhl2, Fig4, Filip1l, Fitm2, Fkbp10, Fkbp11, Fkbp1a, Fkbp5, Flii, Flna, Flot1, Flot2, Flrt2, Flvcr2, Flywch2, Fmo1, Fmo5, Fn3k,
Fn3krp, Fndc3b, Fndc4, Foxa1, Foxh1, Foxk2, Foxm1, Foxn3, Foxq1, Frat2, Frmd6, Frmd8, Ftcd, Ftsj3, Fubp1, Fundc2, Fxr1, Fxyd1, Fxyd5, Fyn, Fzd4, G0s2, Gadd45a, Gadd45b, Gamt,
Gar1, Gart, Gas5, Gas6, Gask1b, Gbe1, Gbp2, Gbp7, Gca, Gcdh, Gcfc2, Gchfr, Gck, Gckr, Gde1, Gdf11, Gdf15, Gfpt2, Gfra3, Gfus, Ggta1, Ghrl, Gid4, Gins1, Gins4,
Gipc1, Gjb1, Gjd3, Gldc, Glipr1, Glod4, Glrx3, Gls, Gls2, Glt8d1, Glyat, Glyatl2, Glyctk, GM13377, GM20498, GM9833, Gmfg, Gmnn, Gnai2, Gnai3, Gnb1, Gng12, Gng2, Gngt2, Gnl3, Gnpda1,
Golgb1, Golt1b, Gosr2, Got1, Gpam, Gpatch4, Gpld1, Gpm6b, Gpnmb, Gpr155, Gpr37, Gprc5c, Gpsm1, Gpt, Gpt2, Gpx2, Gpx7, Gpx8, Grb10, Grhpr, Gria3, Grk5, Grn, Gsn, Gss,
Gstk1, Gsta3, Gstm3, Gstm7, Gstp3, Gstz1, Gtf2b, Gtf2f1, Gtpbp2, Gtpbp4, Gtse1, Gucy1a1, Gucy1b2, Gucy2c, Guk1, Gulo, Gys2, Gzma, H1f0, H2AW, H2ax, H2az1, H6pd, Haao, Hacd2,
Hacd3, Hace1, Hacl1, Hamp, Hao2, Hapln3, Hat1, Hcfc2, Hck, Hcls1, Hdac1, Hdac11, Hdgfl3, Hdhd3, Heatr1, Hebp1, Hectd1, Hectd2, Hes1, Hexim1, Hey1, Hgd, Hgs, Hgsnat, Hhip,
Hip1, Hjv, Hk1, Hmgcs1, Hmgcs2, Hmgn3, Hmmr, Hmox1, Hnf1a, Hnf1b, Hnrnpa1, Hnrnpa3, Hnrnpf, Hnrnph1, Hoga1, Hopx, Hpcal1, Hpd, Hpf1, Hsd11b2, Hsd17b10, Hsd17b11, Hsd17b2, Hsd17b6, Hsd17b7,
Hsdl2, Hspa14, Hspa1a, Hspb1, Hspb6, Hspb8, Hyi, Hykk, Ica1, Icam1, Icam2, Icoslg, Id1, Id4, Ier3, Ier5, Ier5l, Ifgga2l1, IFI211, Ifi30, Ifi44, Ifitm2, Ifitm3, Ifngr1, Ifrd1,
Ift25, Ift81, Igf2bp3, Igf2r, Igfals, Igfbp1, Igfbp2, Igfbp3, Igfbp7, Igg-2a, IGHM, Igll2, Igsf6, Ikbip, Il10rb, Il13ra2, Il1a, Il1r1, Il2rb, Il2rg, Il33, Il6, Il6st, Ilf3, Immp2l,
Impdh2, INF2Q, Inhba, Inhbb, Inhbc, Inhbe, Inmt, Inpp1, Insig2, Ipmk, Ipo11, Ipo4, Ipo5, Ipo7, Iqgap1, Irak3, Irf1, Irf2bp2, Irf5, Irf6, Irs2, Irs3, Irx1, Isg15, Isg20,
Islr, Isoc1, Isyna1, Itga6, Itgal, Itgav, Itgax, Itgb1, Itgb2, Itgb7, Itih1, Itm2c, Itpk1, Itpr2, Ivd, Iws1, Jag1, Jak3, Jam2, Jam3, Jchain, Josd2, Jpt1, Jpt2, Jun,
Junb, Kank1, Kars1, Katna1, Kcnj8, Kctd10, Kdelr3, Kdm1a, Kdr, Khdc4, Khk, Kiaa0040, Kiaa1191, Kif11, Kif16b, Kif18b, Kif20a, Kif20b, Kif22, Kif23, Kifc1, Kifc2, KIS2, Kitlg, Klf11,
Klf12, Klf2, Klf4, Klf6, Kmo, Kng2, Knstrn, Kntc1, Krt18, Krt6c, Krt79, Krt87, Kynu, L2hgdh, L3hypdh, Lactb2, Lama2, Lama3, Lama5, Lamc1, Lamc2, Lancl1, Laptm5, Large1, Larp1b,
Lasp1, Lbhd2, Lcn2, Lcp1, Lcp2, Cdk1, Ldlr, Lgals1, Lgals3, Lgals3bp, Lgalsl, Lgmn, Lgsn, Lhfpl1, Lhfpl2, Lhpp, Lias, Lig1, Lig4, LILRB4A, Lima1, Limk2, Lims1, Lipc, Lipe,
Lmna, Lmnb1, Lmo2, LOC100909675, LOC100910286, LOC100910558, LOC100911030, LOC100911553, LOC100911946, LOC100912041, LOC100912602, LOC102546766, LOC102547700, LOC102548267, LOC102549726, LOC102550246, LOC102550606, LOC102552369, LOC102553917, LOC102554026, LOC102554630, LOC102557498, LOC134484068, LOC501038, Lonp2,
Loxl2, Lpcat3, Lpl, Lrat, Lrp3, Lrp5, Lrrc28, Lrrc59, Lrrc8d, Lrrfip1, Lrrfip2, Lsm8, Ltbp4, Luc7l1, Luc7l3, Lurap1l, Lxn, Ly96, Lypd8l1, Lysmd2, Lysmd3, Lysmd4, Lyst, Lyve1, Lyz2,
Lzts1, Macf1, Macrod1, Macrod2, Mad2l1, Maf1, Mafk, Maged2, Magee1, Magi3, Mak16, Mamdc2, Man2b1, Manba, Maob, Map1lc3a, Map2k1, Map2k6, Map3k20, Map3k4, Map4k4, Map7d1, Mapre1, Mat2a, Mavs,
Mbd2, Mboat1, Mcam, Mccc1, Mccc2, MCHM2, Mcl1, Mcm10, Mcm3, Mcm4, Mcm5, Mcm6, Mcm7, Mcpt1, Mcrip2, Mdh1, Mdm2, Mdm4, Me1, Me2, Med7, Mef2a, Meis2, Melk, Meox2,
Mest, Metrnl, METTL7A1, Mex3c, Mfge8, Mgarp, Mgll, Mgmt, Mgst3, Micall1, Micall2, Mid1ip1, Midn, Mims2, Mki67, Mlec, Mlxipl, Mmd, Mmd2, Mmgt1, Mmp12, Mmp14, Mmp15, Mmp2, Mms22l,
Mmut, Mnat1, Mnd1, Mob3a, MOBQ4, Mocs1, Mpdz, Mpeg1, Mpi, Mrc1, Mreg, Mro, Mrpl33, Mrps18b, Msantd4, Msh3, Msmo1, Msn, Msra, Msrb3, Mt2, Mthfr, Mtmr6, Mtmr7, Mturn,
Mup4l1, MUP8, Mvp, Myadm, Mybl1, Mybl2, Mybpc3, Myc, Mycbp2, Myh10, Myl12a, Myo1c, Myo1f, Myo5b, Myo6, Myof, Mzt2, Naa40, Naa60, Nab1, Naca, Nadk2, Nagk, Nags, Nampt,
Nans, Nap1l1, Napsa, Narf, Nat8, Nav2, Ncald, Ncapd2, Ncaph, Ncdn, Nck2, Ncoa5, Ncoa7, Ndc1, Ndrg1, Ndrg2, Nectin2, Nedd4l, Cdk8, Negr1, Nek6, Net1, Neurl3, Nfe2l2, Nfia,
Nfib, Nfil3, Nfkb2, Cbfb, Nhej1, Nherf1, Nhsl3, Niban2, Nifk, Ninj1, Nip7, Nipsnap1, Nipsnap3b, Nme1, Nme2, Nmnat2, Nmnat3, Nmrk1, Nmt1, Nnt, Nob1, Nol3, Nol8, Nol9, Nolc1,
Nop56, Nop58, Nos3, Nox4, Npas2, Npdc1, Nptn, Nqo1, Nr1d1, Nr1d2, Nr1h4, Nr2f2, Nr3c1, Nr4a1, Nr5a2, Nras, Nrbp2, Nrcam, Nrep, Nrg1, Nrn1, Nrros, Nsa2, Nsd3, Nsdhl,
Nsf, Nsun2, Nt5dc1, Nt5e, Nucleolin, Nudt12, Nudt5, Nup153, Nup205, Nup54, Nup93, Nus1, Nusap1, Nutf2, Nxpe2, Nxt1, Nxt2, Obp3, Odc1, Odf2, Oga, Olfml1, Olr1, Olr59, Ophn1,
Oplah, Orc3, Orc6, Orm1, Ormdl3, Osbpl11, Oser1, Ost4, Otc, Otub2, Otud1, Otud4, Otulinl, Oxct1, P2ry14, P2ry2, P4ha1, Pabpc1, Pabpc1l2a, Pabpc4, Pafah1b1, Pah, Paip2, Pak1ip1, Pak2,
Pald1, Palm2akap2, Pals1, Pank1, Paox, Papola, Papss2, Paqr8, Paqr9, Pard3, Pard6b, Pawr, Pbdc1, Pbk, Pbx3, Pcca, Pcdh17, Pcdh18, Pclaf, Pcmt1, Pcmtd1, Pcna, Pcolce, Pcsk7, Pdcd11,
Pdcd4, Pdcl3, Pde3b, Pdgfa, Pdgfc, Pdgfra, Pdgfrb, Pdk1, Pdk2, Pdlim1, Pdlim7, Pdp2, Pdzrn3, Pea15, Pelo, Per2, Perp, Pes1, Pex11a, Pex16, Pex5, Pf4, Pfdn4, Pfkfb1, Pfkfb3,
Pfn1, Pgap1, Pglyrp1, Pgm1, Pgrmc2, Pgs1, Phlda2, Phlda3, Phldb2, Pias3, Pigy, Pik3ap1, Pik3c2g, Pim3, Pin1, Pink1, Pinlyp, Pip4k2a, Pip4p2, Pitpna, Pitpnm1, Pkia, Pklr, Pla1a, Pla2g15,
Pla2g2a, Pla2g4a, Plaat3, Plaat5, PLAC9A, Plau, Plaur, Plbd1, Plcb1, Plce1, Plcxd2, Pld3, Plek, Plekha1, Plekha4, Plin2, Plin3, Plk2, Pln, Plod2, Plpp2, Plpp3, Plscr1, Plxna1, Plxnb1,
Plxnd1, Pm20d2, Pmf1, Pmm1, Pmvk, Pnkd, Pnn, Pno1, Podxl, Pola1, Polb, Pole, Pole2, Polg2, Rpa2, Polr1d, Polr1e, Polr3d, Polr3g, Polrmt, Pon1, Pou6f1, Ppa2, Ppard, Ppargc1b,
Ppfibp2, Ppia, Ppic, Ppif, Ppl, Ppm1d, Ppm1f, Ppm1g, Ppm1k, Ppox, Ppp1ca, Ppp1r13b, Ppp1r15a, Ppp1r2, Ppp1r36, Ppp1r3b, Ppp1r9b, Ppp2cb, Ppp2r1b, Ppp2r2d, Ppp2r3a, Ppp2r5a, Ppp2r5c, Ppp3ca, Ppp4r2,
Pprc1, Pradc1, Prc1, Prcd, Prickle2, Prkaa1, Prkab1, Prkx, Prmt2, Prmt5, Prnp, Procr, Prodh1, Prodh2, Prorp, Proser2, Prpf38a, Prps1, Prr12, Prr13, PRSS43, Prtg, Prxl2b, Psd3, Psma7,
Psmb10, Psmb8, Psmb9, Psmc2, Psmd13, PSME2B, Psmg2, Psmg3, Ptafr, Ptbp1, Ptcd1, Pter, Ptgfrn, Ptgs1, Pth1r, Ptk2b, Ptms, Ptpdc1, Ptpn1, Ptpn2, Ptpn21, Ptpn3, Ptpn6, Ptpn7, Ptprb,
Ptprc, Ptprd, Ptprf, Ptpro, Ptprs, Ptrh1, Ptrh2, Pum2, Pvr, Pwwp3b, Pxmp2, Pycard, Qdpr, Qsox1, R3hdm2, Rab10, Rab11a, Rab13, Rab1b, Rab21, Rab30, Rab31, Rab32, Rab40b, Rab5a,
Rab6a, Rabep1, Rac1, Racgap1, Rad18, Rad54l2, Rai14, Ralb, Ramp2, Rap1b, Raph1, Rars1, Rasa3, Rasgef1b, Rasgrp2, Rasip1, Rassf1, Rassf10, Rassf4, Rbbp8, Rbbp9, Rbck1, Rbfa, Rbl1, Rbl2,
Rbm17, Rbm38, Rbm43, Rbm47, Rbm8a, Rbms1, Rbms2, Rbp1, Rbpms, Rbx1, Rc3h2, Rcan2, Rcbtb2, Rcn1, Rcn2, Rdh10, Rdh11, Reep5, Reep6, Rem2, Retreg1, Rex1bd, Rexo2, Rfc2, Rfc3,
Rfc4, Rgs10, Rgs2, Rgs4, Rgs5, Rhbdd1, Rhbdf2, Rhob, Rhobtb1, Rhoc, Rida, Rin2, Riok3, Riox1, Ripk2, Ripk3, Rmdn2, Rnase1l2, Rnaseh2a, Rnaseh2c, Rnd1, Rnf10, Rnf121, Rnf122, Rnf125,
Rnf144a, Rnf169, Rnf20, Rnf4, Rnh1, Rnpepl1, Rnps1, Robo2, Rpf2, Rpl11, Rpl12, Rpl18, Rpl18a, Rpl19, Rpl23, RPL31-PS25, Rpl34, Rpl6, Rpl7, Rpp21, Rps15a, Rps24, Rps3, Rps5, Rps6ka3,
Rragc, Rras, Rras2, Rreb1, Rrm1, Rrp12, Rrs1-ps9, Rsad2, RT1-CE5, Rt1-ec2, RT1-N3, RT1-S3, Rtca, Rtn4, Rtp3, Rtp4, Runx1, Rxrg, Rxylt1, Rybp, S100a10, S100a11, S100a4, S100a6, S100a8,
S100a9, S1pr1, Sack1d, Sack1h, Samd4b, Sar1a, Sardh, Sars1, Saxo6, Sbno1, Sbno2, Sc5d, Scarb2, Scfd2, Scly, Scmh1, Scn1b, SCPRO2, Sdad1, Sdc1, Sdc2, Sdcbp, Sds, Sec11a, Sec11c,
Sec13, Sectm1b, Selenbp1, Selenom, Selenon, Selenop, Selenos, Sema3c, Sema4g, Sema6a, Senp2, Sepsecs, Serpina3m, Serpina3n, Serpina4, Serpina6, Serpina7, Serpinb1a, Serpinb9, Serpine1, Serpine2, Serpinf1, Serpinh1, Sestd1, Setd4,
Sez6, Sfmbt1, Sfpq, Sfrp1, Sfxn5, Sgcb, Sgk1, Sgms1, Sh3bgrl3, Sh3glb1, Shcbp1, Shf, Shmt2, Shpk, Sigmar1, Siral2, Sirpa, Siva1, Ska1, Ska3, Skap2, Slain2, Slbp, Slc10a1, Slc10a3,
Slc12a4, Slc12a7, Slc13a4, Slc16a10, Slc16a12, Slc16a13, Slc16a6, Slc16a7, Slc19a2, Slc1a2, Slc1a5, Slc20a1, Slc22a1, Slc22a23, Slc22a30, Slc22a4, Slc22a7, Slc22a8, Slc23a2, Slc25a13, Slc25a17, Slc25a21, Slc25a23, Slc25a24, Slc25a25,
Slc25a4, Slc25a48, Slc26a1, Slc27a3, Slc2a5, Slc33a2, Slc35e1, Slc35e3, Slc37a4, Slc38a2, Slc39a6, Slc39a8, Slc3a2, Slc41a2, Slc43a1, Slc44a1, Slc45a3, Slc46a1, Slc4a1, Slc4a4, Slc60a2a, Slc66a3, Slc6a13, Slc7a1, Slc7a6,
Slc7a7, Slc8a1, Slc9a6, Slc9a9, Slco1a1, Slco1a4, Slco1a6, Slco2a1, Slco2b1, Slco3a1, Slfn9, Sltm, Smap1, Smarca2, Smarca4, Smarca5, Smarcc1, Smc2, Smc4, Smc5, Smg8, Smim1, Smim14, Smim22, Smim3,
Smlr1, Smn1, Smoc1, Smpd3, Smpdl3b, Smtnl2, Smyd4, Snap23, Snapc3, Sncg, Snrpd3, Snrpe, Snrpf, Snx10, Snx18, Snx2, Soat1, Socs3, Socs5, Sod3, Sorbs1, Sorbs2, Sorbs3, Sord, Sowahc,
Spa17, Spag5, Sparcl1, Spata13, Spc24, Spc25, Spcs1, Sphkap, Spink1, Spon2, Spp1, Spring1, Spsb1, Spsb4, Sptan1, Sptbn1, Sptlc2, Sptssa, Srd5a3, Srgn, Sri, Srp19, Srp54a, Srpk1, Srsf1,
Srsf5, Srsf6, Srxn1, Ssna1, Ssr2, Ssu72, Ssx2ip, St14, St3gal2, St3gal4, St3gal5, St3gal6, St6galnac2, St6galnac6, St8sia1, St8sia3, Stab1, Stab2, Stac3, Stard10, Stard13, Stard4, Stard5, Stat3, Stau2,
Steap1, Steap2, Steap3, Stil, Stk10, Stk17b, Stk24, Strn, Stx2, Stxbp1, Sub1, Sucla2, Suclg2, Sugct, Sugp1, Sulf2, Sult1b1, Sult1c2a, Sult2b1, Svip, Svop, Syap1, Syncrip, Syngr1, Synj1,
Synj2, Synpo, Tacc2, Tacc3, Tagln, Tagln2, Tap1, Tap2, Tapbp, Tardbp, Tax1bp1, Tax1bp3, Tbc1d1, Tbcel, Tbl1xr1, Tbrg4, Tbx19, Tcaim, Tceal9, Tcf19, TCPM1, Tdrp, Tead1, Tef, Tek,
Tent5c, Tex264, Tgfb1, Tgfb2, Tgif1, Tgm1, Thbd, Thnsl1, Thrb, Thrsp, Thumpd3, Thyn1, Ticam1, Tifab, Timm17a, Timp1, Timp2, Tinagl1, Tirap, Tjp2, Tk1, Tkfc, Tlcd4, Tlnrd1, Tlr8,
Tm4sf4, Tm6sf1, Tm7sf2, Tmbim7, Tmed3, Tmem106a, Tmem106b, Tmem120a, Tmem127, Tmem132a, Tmem150a, TMEM167, Tmem176b, TMEM181A, Tmem184c, Tmem256, Tmem260, Tmem268, Tmem39a, Tmem41a, Tmem43, Tmem50b, Tmem87b, Tmem88, Tmem9,
Tmod3, Tmx1, Tnc, Tnfaip3, Tnfrsf11b, Tnfrsf12a, Tnfrsf1a, Tnfrsf21, Tnfrsf9, Tnip2, Tnpo1, Tnxb, Tob2, Tom1l1, Tom1l2, Tom1l3, Tomm20, Top2a, Topbp1, Tor3a, Tp53i13, Tp53inp1, Tpbg, Tpd52, Tpm2,
Tpm3, Tpm4, Tpmt, Tra2a, Trabd, Traf3, Traf4, Trafd1, Trappc4, Trappc9, Trib2, Trib3, Trim14, Trim2, Trim25, Trim36, Trio, Trip6, Trit1, Trmt10a, Trmt10b, Trmt61a, Trpc2, Trpm8, Tsc22d1,
Tsc22d2, Tshz1, Tslp, Tspan12, Tspan33, Tspan7, Tspan8, Tspo, Tspyl4, Tsr1, Ttc7a, Ttc9c, Ttpa, Ttpal, Tubb1, Tubb4b, Tubb5, Tubb6, Tubgcp2, Tusc3, Tvp23b, Twf1, Txk, Txnrd1, Tyms,
Tyrobp, U2af1, Uba2, Uba5, Ubac1, Ube2c, Ube2g2, Ube2j1, Ube2k, Ube2o, Ube2s, Ube2t, Ubr3, Ubxn2a, Uck2, Ucp2, Ugcg, Uggt1, Ugp2, Ugt2b34l1, Uhrf1, Unc5b, Unc5cl, Unc93b1, Upf3a,
Upp1, Urad, Uroc1, Uso1, Usp1, Usp6nl, Utp20, Vamp5, Vars2, Vasp, Vav1, Vav2, Vcan, Vcl, Vdac2, Vegfb, Vegfc, Veph1, Vim, Vipr1, Vkorc1, Vldlr, Vmp1, Vnn1, Vps36,
Vrk1, Vsig10, Vwa8, Vwf, Vxn, Wars1, Wdr11, Wdr12, Wdr43, Wdtc1, Wee1, Wfdc1, Wfdc21, Wipi1, Wls, Wnk1, Wsb2, Wwc2, Wwc3, Wwox, Xkr5, Xkr8, Xpnpep2, Xpo1, Xpo4,
Xpot, Xrcc2, Yars1, Yes1, Yif1a, Yrdc, Ywhab, Ywhah, Ywhaq-ps1, Ywhaz, Zbtb42, Zc3h15, Zdhhc2, Zfand2a, Zfas1, Zfp143, Zfp317, Zfp367, Zfp385a, Zfp395, Zfp420, Zfp612, Zfp655, Zfp688, ZFP750,
Zfp958l1, Zfyve16, Zfyve27, Zmat1, Zmat3, Zmiz2, ZNF436, Znhit6, Znrf2, Zpr1, Zwilch, Zwint, Zyx

Set: 7d MCT
